Organism: Homo sapiens
Source: Harmonizome dataset CMAP Signatures of Differentially Expressed Genes for Small Molecules
Set type: small molecule perturbation
Association: gene-small molecule associations by differential expression of gene following small molecule perturbation
Measurement: gene expression by microarray

Increased expression (99):
CIDEB SAMD9 SATB2 FANCE GK3 QTRT1 PLK4 SNAPC3 CXXC4 ABHD2 DNAJC28 MTAP EGR3 TNK1 PDK1 PRKCA SCGB2A2 MBTD1 SFTPB GSPT1 UTRN MAFB NAG18 KANSL1L RYR2
ICAM1 KLF9 NRSN2 ACADS C19orf73 RNF126P1 ATAT1 SYNGR1 ENTPD1 MIA2 TJAP1 TUBA3D CA11 AGPAT2 RGS12 SCLY ZNF589 VPS26C AP3D1 WAS NMT2 SLC30A5 ARHGEF10 CYLC1 NFX1
CRKL ACTG2 GM2A SUGP1 TNFAIP6 POLR3G RBM5 ZFP36L2 NKX3-2 ELOA2 SDC3 FLT4 TGFB1 PKP3 RNASEL FHL1 CHST1 PDE4DIP PTPN11 PRRG4 GK TMEM242 USB1 DNAJB12 ATN1
CDC14A CDKL3 NAB2 IFT38 MAPK8IP3 PTPRA FLJ11292 IFT25 KLHL28 NR5A2 SKP2 TMEM161A RAB11B OTUD4 SBNO2 ARHGEF11 COMT GADD45B RO60 RGS10 SH3BP2 SLC7A1 GNG4 ATP8B2

Decreased expression (99):
MVD, PEX26, PHLDA3, SLC27A6, MMP15, EGLN3, PAQR6, ABCC4, PGM1, GALK1, LYPD3, C3orf52, HSD17B11, SECISBP2, CYB5R1, CCNO, ASB7, SLC17A5, CCNT1, LRRC61, ZNHIT2, OLFML3, WRAP73, TTC33, NDRG4,
RFTN1, SCMH1, TOP6BL, TMEM134, RBL1, SLC46A3, CRADD, RIGI, SGMS1, KIAA0513, SPHK1, SREBF2, WDR19, ARMC6, TNRC6B, PLA2G10, IFT22, ENTPD7, CD302, ZNF226, AGBL5, FOXRED2, NDE1, FAAH, IRF2,
GMEB1, RNF25, NABP2, TAP1, BCORL1, SLC38A12, AGPAT3, SH2D4A, CHST12, LSM14B, PNPLA6, DUSP8, SHARPIN, GPRASP1, STK16, MAP3K6, ABHD4, BIK, DENND4A, LYPLA2P1, MT1HL1, LINC00339, ACADSB, TGFB3, ZNF365,
ALOX12P2, BCL11B, ZNF282, SCAMP5, CYP1A1, NPM3, CLCN2, NALF2, DGKE, ATP13A2, CTAGE9, NKAIN1, ZNF721, TMEM120B, TIMM50, ZNF276, ZCWPW1, ECHDC2, ZNF212, C14orf132, ARHGEF5, CORO2A, PODXL2, SLC41A3

Set: alpha-estradiol-990
